Organism: Homo sapiens
Source: Enrichr library RNAseq Automatic GEO Signatures Human
Set type: genes differentially expressed between conditions of a GEO RNA-seq study

Up-regulated or higher (250):
BLTP3A, STC2, CANX, EDEM1, COPA, HYOU1, CCDC174, ZNF697, TTC17, SSR1, MIS12, ZNF274, SEMA3C, AFF4, ARRDC4, WDR45, GAS2L3, ANKRD11, TMED5, GARS1, ACBD3, TUBE1, PSPH, SLC2A1, UFM1,
JMY, RHOQ, DNAJB9, MEF2A, ZNF655, LYSMD3, FNDC3B, RAB5A, TAF4B, KLHL24, COPG1, MIA3, SRPRA, TRIB3, BOD1L1, SLC7A1, THAP5, CAMLG, ZKSCAN1, PGM3, CSRNP1, HEG1, VIM, KIF5C, GOLPH3L,
EIF1, DDIT3, SLC25A25, PDK1, CARS1, SEC24D, CDKN1A, MAFG, ARMCX3, PNPLA8, ASNS, TMEM39A, ARL5B, DCP1A, HRK, SLC38A1, CALCOCO2, SDE2, AAK1, PSAT1, SEL1L, SLC1A4, MBNL2, KHDRBS3, SERINC1,
BCL10, TFRC, TMED7, OSTC, DST, NFX1, ANK2, DTNA, IER2, ATF3, CCN1, MEX3C, TMEM214, SESN2, STT3A, NCOA7, IFRD1, SEC63, PLAGL1, UBC, GRB10, PCK2, SUCO, SLC10A7, CREBRF,
DUSP16, ADAMTS1, SELENOK, CLIC4, SELENOS, CDC6, ZDBF2, CREB3L2, DNAJC3, ZNF146, ZBTB21, BHLHE40, ERLEC1, BCAT1, USP53, ARFGEF3, FOSL2, TES, SLC7A11, MTHFD1L, PMAIP1, HERPUD1, PVR, NFXL1, GRPEL2,
NFIL3, USO1, NDRG1, ARF4, RNF145, ZNF3, CEBPG, SYTL5, LZTFL1, TRAPPC6B, MXD1, GTPBP2, TRIB1, ZNF550, PTGS2, HSPA13, PANK3, STX3, HK2, COG3, VEGFA, SARS1, ATF4, RNF44, JUN,
KLF6, CREB5, CLK1, KMT2A, KDM3A, SLC3A2, TARS1, CHD2, SAT1, SLC38A2, CEP97, GADD45A, SEC61A1, CCNT1, SEC23B, GMPPB, CERT1, ITPRIP, ARFGAP3, PPP1R15B, SPAG9, ALDH1L2, ZBTB8A, SETD7, TASOR2,
CCNB1IP1, SERP1, MAP1B, GABARAPL1, C11orf96, SNHG32, STX5, CTH, ZBTB10, MANF, SACK1G, JMJD1C, IQGAP3, XPOT, SLC33A1, RHOB, RB1CC1, SSR3, HSPA5, OTUD7B, GLS, TNC, KDM6A, ZNF292, ZNF678,
FNDC3A, MTHFD2, DUSP1, DIAPH3, B4GALT5, XIAP, GFPT1, CCND2, TNFRSF10B, FAM13B, SGMS2, UPP1, PPP1R15A, FAM53C, TVP23B, ZNF770, SPRED2, SRPRB, KDM7A, PRNP, DDX21, CEP57, NHSL1, ZFAND1, SSR2,
DENND4A, GOLGB1, HSP90B1, TNFRSF12A, CACNB4, SELENOI, IRF2BP2, CSGALNACT2, GORASP2, MIDEAS, OSBP, EIF2AK3, PDIA4, ARHGEF2, UGCG, OTUD1, XBP1, FKBP14, UBR4, BACH1, DUSP8, SULF1, RAB39B, CDK2AP2, ATG13

Down-regulated or lower (250):
SUMO3, HSBP1, BAX, ECI2, UBL4A, MXRA7, HMGB3, SNRPD3, TOMM6, MSRB1, UCP2, COL2A1, CBR1, POLR3G, SLC25A11, YWHAZ, PTMA, GET1, NR2F1, PGAM1, ELOVL6, PTPRF, DYNLL1, EPHA7, FTSJ3,
PNMA8A, FKBP4, NT5DC2, WDR77, HMGN3, HMGB1, CNP, TOMM5, CTSA, TOB1, VCAN, BCCIP, ATP5MC3, SELENOH, CASP6, SLITRK5, EIF4E2, SEPTIN3, SEPTIN11, MRPL20, TMA7, HOXA13, CCDC85C, NME1, NME4,
PMPCA, HIGD1A, TRIM14, UBTF, CD59, HSPE1, ATP5MF, SRSF7, NHERF1, LARS2, TPM1, COLGALT1, SLC16A9, CFL1, FSCN1, PPIA, NDUFB10, VDAC1, NID1, SIX1, PPIF, SMOC1, FOXF2, DNAJB1, ID3,
KPNA3, TUBB, NOTCH3, ECHS1, MARCKSL1, EI24, AGRN, POLR3H, VDAC3, MAP2K6, ERLIN2, GTF3C6, RIMS4, ATP13A2, STIP1, GDF11, PRELID1, JPT2, FPGT, COX6B1, SOX12, CDK2AP1, GRN, PYCR3, LRRC20,
SELENOW, UQCR10, DHX9, SCD, ERGIC1, RBM12B, LAMB1, ARPC5, RBM12, PCYT2, MPP2, CBX2, TUBB4A, TUBA1B, SAMD1, RFK, TIMCC, OST4, ANXA6, FGFR3, DAG1, GYG2, ID2, GCLM, TUBB4B,
NIBAN2, PCYOX1, DNMT3B, ATP5MC1, OGDH, TARDBP, KCTD12, ALDH5A1, GBA1, CILP2, PEBP1, CCT6A, COL4A1, HOXA10, TOMM22, CDKN2C, ACTG1, ZC3HAV1, SPTBN2, MRI1, IGFBP2, HDAC1, HNRNPM, RNF187, PFN2,
SULF2, ALDH3A2, NSDHL, ZBTB18, PHB1, MAT2A, HDGF, IQGAP2, NDUFB3, ALDH1B1, CALM1, ZIC2, SNRPC, LY6E, EMC10, IGFBP5, B4GAT1, ODC1, HSPH1, LRP2, ALDH1A2, PHF23, PRKAR2B, ACTB, POU3F2,
MDK, CALM3, POLR2E, PXDN, SQLE, COX7B, AMOT, TMSB10, HOXA9, HSPA1B, HSPA8, SLC39A10, SUMO2, FDFT1, NDUFS5, BANF1, PRDX1, ACSL3, TRIM25, EMILIN3, GALNT2, SLC25A10, GCSH, PSMA4, GM2A,
HMGN2, SRSF2, ANP32A, TLE4, LAMTOR4, COL18A1, ATP5ME, NHP2, PSMA7, SNRPE, HSP90AB1, EIF5A, HNRNPA2B1, NAGA, TPM3, STRA13, CERK, BEX3, DBN1, FAABTP, MTCH2, COA3, IGSF3, MTARC1, PPT1,
GPX3, PCDH7, ARHGDIA, MSMO1, GPX1, DNAJA1, GNAI2, DACH1, BSG, WNT5A, POLR2L, DBI, RBM14, IDH1, MAPKAPK3, PTGR3, BCAP31, SDC2, HSP90AA1, H3-3A, HMOX1, PFN1, COL4A2, TNRC18, ACADSB

Gene list: Maintaining Iron Lysosomal Acidity GSE141507 3
Study: GSE141507
